# ARRDC5

Organism: Homo sapiens
Source: Harmonizome dataset LINCS L1000 CMAP CRISPR Knockout Consensus Signatures
Set type: gene perturbation
Association: gene-gene associations by differential expression of gene A following perturbation of gene B
Measurement: gene expression by L1000 assay

arrestin domain containing 5 (NCBI Entrez Gene Database, 645432)

Increased expression (250):
CXCL14, CHAC1, HS2ST1, PXDN, DNAJA3, TXLNA, DDX21, SERPINA1, CA2, ADM, FCGBP, CX3CR1, ZNF160, BMP4, MAP7, IGFBP5, MBOAT7, ZNF91, CLTB, SPINK1, HSPA1A, CEACAM5, ECM1, CXADR, KLK10,
SERPINB5, MEN1, MKNK2, CTSE, IPO13, XPO7, ZNF721, GJA1, FNDC3B, TFF2, PLAAT3, DLK1, ZMYND8, PCSK1, GBP2, VNN1, PIM1, BMP2, U2AF1, RNPS1, CGA, PITX1, CRCT1, DSG3, DUOX2,
FBXW12, KLK11, LGALS4, ADGRG6, HAUS2, TNFRSF10B, EPHA2, CA12, NOLC1, HELLS, SLC35D1, AMIGO2, ADCY9, CALML3, ATP1A1, SPRR2B, RHOBTB3, SHB, ASS1, HSPA5, P3H2, TCN1, PLXND1, SLC2A3, PRR11,
SPINK5, IKBKE, MRC2, INSR, ETFB, ZNF611, SOX9, LGALS3BP, EEIG1, WFDC1, RET, TRIM44, DYNC1LI2, SERPINB1, JUP, KPNA6, TNS3, HNRNPM, TENT5A, SPRR3, NAV2, LRP8, HSPB1, CORO1A, PABPC4,
RBPMS, CAPN15, RNF128, MYOF, FARP1, SPRR1A, RUNX1, MTUS1, CEBPB, SNTB2, LY6E, RFTN1, SEC61A1, CSNK1E, POLR1B, ARTN, PSMD11, HSPA6, KRT1, TCF7, AP3D1, PFKFB3, KLK13, TGFBR3, SEZ6L2,
RTN4, ACSL5, ST3GAL1, SCGN, EPS8L2, PLIN2, IMPA2, CTSA, GATA6, ATP8B1, OPHN1, DIP2A, PLEKHJ1, CDIP1, MCM2, LAPTM4A, MT1H, ARHGAP32, EEF1A2, SERPINH1, KLF6, CCN2, PDZK1IP1, OLFML3, BAG3,
PLCXD1, FN1, TESC, SPATA20, C3, CELF1, CALCA, ACTC1, ACTA1, INAVA, SCRIB, IVL, PELI1, EIF2S3, SERPINB4, GAB2, NRCAM, TSEN34, LYZ, SLC38A1, CHST15, AFP, EIF4G2, FBP1, DYNLL1,
ADRA2A, ANKRD11, RBM34, AKAP1, DPP4, PHIP, GDPD3, ACAA2, VCL, ACTG2, PTBP1, KANK1, CYB5R2, PLXNA2, NPC1L1, TSPAN3, PLS3, TNFRSF21, MYRF, FLII, PAX6, AOPEP, MAN2A1, PRSS3, GAS1,
CRABP2, F13A1, TCP1, KLK12, WNT11, LIPG, CDA, A2M, BAX, MT1X, IGSF1, RHOT2, MYL1, TFF1, GATAD2A, SRSF4, MYH7B, SPRY4, HNRNPK, ARL14, PAM, PSMD2, SIK1, JMJD6, MAST4,
ENTREP1, RAB25, EPS8L3, FOXJ3, AHCYL1, FGFBP1, MYBPC1, MVP, HSD17B2, ELOVL1, EDN3, VCP, GTF2H3, HNRNPD, HSF1, MARCKSL1, VLDLR, KCNJ15, PTPRE, HLA-C, APOH, NAP1L4, TRAF3IP2, SLN, DSG1

Decreased expression (249):
FIS1 CYP1B1 LTF GPNMB TGM2 RAB38 ADH1B MSMB PENK CSTA SPRED2 STEAP1 MLF1 JCHAIN UCHL1 CEP15 LAMP3 PRKAR2B TMEM106B RLIG1 SEMA3C MAD2L1 DCK UAP1 RNF144A
ENPP2 SCGB1A1 GPR137B PFDN5 CXCL13 ODC1 GPR183 PEA15 GGH BAG2 MSMO1 ADO TMSB15A TNFAIP8 EGFL6 LPXN ACP5 ORC5 CEBPA NSL1 BNIP3 LEPR H2BC12 TARP ENPP4
CTSK FAM171A1 SDHAF3 ID4 ASF1A ANKRD49 NME5 SOCS5 ZNHIT1 ITGAE CRIPT TMEM14B PAK1IP1 TCEAL9 MNAT1 SETMAR H1-2 AQP9 CST7 TSPAN6 SAR1B TMEM100 SLC15A2 COCH CETN2
CEP68 CYP4B1 RPA3 MYB DEFB1 GSTO1 COG5 CCL5 CSGALNACT1 SELL GTF2H5 CD52 BIRC3 MXRA7 CHN1 BBOF1 STAT4 LGALS1 LYRM4 PDP1 CCL4 UBL3 CMAHP TTC33 EIF2AK2
RPS6KA2 SGMS1 FCGR2B LIPT1 PALLD LANCL1 KRCC1 NIPSNAP2 PPP2R3C POLR2G ADPRM GUCY1B1 EVI2A NMT2 POLR2J ADIRF APOBEC3G SPARC POP7 RAMP1 MGST3 EAPP MS4A1 CRYL1 RARRES1
KDELR3 BCL2A1 SOCS2 RGS1 LY96 AKAP12 KMO ATOX1 BUD31 H2AC8 EIF1AY MCOLN1 DCN HSD11B1 TMEM267 HNMT ALCAM BET1 UGP2 MEPCE CCL20 RPS4Y1 MAGED1 ARL4A ATF1
FAM8A1 HLA-DQA1 FUCA1 RASGRP1 ITGA4 PPA2 FAM3C CCL18 LSM2 FKBP11 COMMD10 KLRB1 ZNF277 ACKR1 DPY19L4 NXT2 COMMD8 ESD CES1 FBXO11 TFDP2 RBM7 SRPK2 CCDC85B BCHE
POLB MFF CLGN FXYD3 BPHL ZNF184 CENPU ACSL3 STK26 ATG5 VPS45 CCL19 AP3S1 CD48 TNFAIP3 GRB7 BIK S100A2 NME4 WASHC4 PAQR3 PLEKHF2 CD9 GPX1 CLIC2
SGCB SNX10 TXNDC9 MPO PKIG EREG CKS1B PON2 CCNB1IP1 XCL1 PLPPR1 CR2 MS4A4A PREPL ACAT1 BNIP3L GMNN KIFAP3 PIR CPA3 ACOT13 ZNF22 PIN1 CCL15 TRAPPC2L
ZSCAN16 HSD17B12 DUS4L SERTAD2 EXTL2 GABARAPL2 ARPC1A GTF2A2 ELOVL5 OXSM SPTSSA MTERF3 DPT CD8A ALOX5AP NPC2 MRPL48 ADA CLDND1 METTL18 SLC38A6 CAPG TSPAN13 SLC30A9

Link: https://ncbi.nlm.nih.gov/gene/645432
